Organism: Mus musculus
Source: Enrichr library Gene Perturbations from GEO
Set type: genes differentially expressed after knockdown, knockout, mutation or overexpression of the named gene
Resource: http://www.ncbi.nlm.nih.gov/geo/

Up-regulated or higher (295):
Gna14, Ugt3a1, Dhrs7b, Noa1, S1pr5, Acot11, Ccng1, GM2701, Chrna2, Them7, Tiam2, Cidea, Itfg1, Lyplal1, Orm2, Fam47e, 1810055G02Rik, Cfd, 6430537K16Rik, Alas1, Elovl3, Sucnr1, F2r, Proca1, Tmem19,
Gm2788, Msh2, Ttc39c, Hnmt, Ubxn8, Tpk1, Id3, Slc9a6, Nat1, Amn1, Cyp8b1, Tlr12, Clpp, Pfn2, 2210017G18RIK, Saa1, Bbs10, Wdr89, Sntg2, Myc, H1f2, Lrg1, Lcn2, Pnldc1, Bmyc,
Hes6, D030029J20Rik, E030016H06Rik, Calhm6, Smo, Cfap36, Cd36, Saa2, Slc22a7, Dbp, Mcm4, Cyp2r1, Tsen15, Paqr9, Pex11a, H4c9, Lipt1, Cav1, Slc23a1, Nceh1, Tmem120a, Nectin2, Vnn1, Apoa4, Slc22a3,
Phlda1, Triap1, Coq7, Ppp1r9a, Fbf1, Zfp932, Miso1, Fkbp7, Rtn4ip1, Derl3, Gprc5b, Atp23, Stxbp6, Abcg2, Rab26os, Nap1l1, Gse1, Nxpe2, Susd4, Alas2, Gpc1, Capn8, Dpy19l3, Ctcflos, Tppp,
Lad1, Ccdc51, Pik3r1, Fgf21, Sult1b1, Rsbn1l, Saa4, Isoc2b, Hsd17b10, Micu2, Slc25a30, Klhdc7a, Rhbg, Zfp810, Prkra, Nudt18, Mrnip, Cd207, Fitm1, Zfand1, Pex3, Olig1, Serpina4-ps1, Fos, Ccdc122,
Slc13a3, Mogat1, 2310001H17Rik, Cenpc1, Neu2, Pou2af2, Nox4, Scamp5, Sri, Caap1, Asic5, Cela1, Scara5, Fam25a, Tnfaip8l1, Zmat3, Carmil1, Selenoh, Colec12, Bcl6, F11, Aqp4, Serpina12, Tmem134, Crygn,
Marchf8, Plin4, Aadat, Prpf38a, Fam114a1, Dio1, Wnt5b, Dct, Psma8, Bag3, Mterf2, Sugct, Commd3, Mtnr1a, Uck1, H3c14, Stap1, Cyp2d9, Chlsn, Nlrp12, Pmm1, Nat8f2, 1110019D14Rik, Ermp1, Gadd45a,
Blmh, Eef1akmt1, Slc35e3, Fabp7, Cep19, Obp2a, Orm3, Sult5a1, 4930528J11Rik, Cyp2u1, Noct, 2810408I11Rik, C6, Unc119, 6720422M22Rik, Zfp971, Omd, Abca6, Olfml1, Aatk, Adgrv1, C730036E19Rik, 2900064B18Rik, Pm20d2, BC024137,
Cyp4a12a, Fam89a, Mnd1, 4930480G23Rik, Cyp7b1, Mfsd8, Serinc5, Spc25, Serpine2, Extl1, Csrp3, Dhrs1, Ahcyl2, Nup37, C230037E05RIK, Gins4, Tspyl4, Dnase1, Osbpl3, Chchd2l2, Egr1, Tsc22d1, Nat8, Nat8f5, Nubpl,
Mal2, Stmp1, Steap4, Sdr9c7, G0s2, Dcaf17, Sox6os, Hspa4l, Clstn3, Hspa1b, Rbbp9, Arsg, Nudt7, Zswim7, Tsku, Gnai1, Lama3, Irx1, 1110018F16Rik, Hsd3b5, Nrep, Keg1, Slco1a1, Slc10a2, Prkcz,
Pik3r3, Moxd1, Gm11266, Tlr5, C79468, 5033406O09Rik, Chpt1, Tpmt, Onecut1, Camk2n2, Inhbe, Zap70, Bcap29, Asns, Lgals1, Ppm1k, Gck, Fhit, Ctps1, Ocstamp, D630033O11Rik, Hycc1, Tusc3, Sumf1, Smim8,
Ift70b, Fabp2, 4833417J20Rik, Tpd52l1, Ppp1r14a, Cxcl1, Dmac1, H3c15, Igf1it, AU016128, Zmat1, Cyp7a1, Acyp2, Paqr7, AW413774, 2010003K11Rik, Mup5, Fitm2, Tafa5, Mmd

Down-regulated or lower (303):
G6pc1, Ass1, Cbr1, Tm6sf2, Avpr1a, Pir, A430061O12Rik, Mpzl1, Ethe1, C77673, Cyp1a1, Cd52, Adgb, Ifi27l2b, Dll1, Agfg2, Fxyd3, Gstm1, Slc35g1, Ehhadh, Acot4, Cyp2b9, Tbc1d2b, Parp10, Bex3,
Klf10, Lgals3bp, Cyp17a1, Armcx3, Ighg, Slc6a13, Dmbt1, Trpt1, Ikbke, Cyp2b13, Ccl5, Tmtc2, Golm1, Gbp3, 6720462K09Rik, Klhdc8b, Cyp2c38, Znrf1, Tgtp1, Cbll1, Ptgds, AI132709, Serpina3g, Trp53inp1, Slc15a2,
Cryl1, AV099323, Sorbs3, Acnat2, Epb41l1, Clec7a, Oas1g, Hmox1, Nr4a1, AI503301, Mir17hg, Ddx60, Gstt3, Nr0b2, Scn1b, Gm19648, Tmem51, Setd1b, Slfn8, Fmo2, Fnbp4, Lpl, Pnpla5, Vegfb, Ppp1r3g,
Nipal1, Card10, Gm9510, Gstt2, Gm9706, Crip1, Tmem82, Cdh1, Fyn, Tcirg1, Gstm2, C130034I24Rik, Abcc4, Trim30a, Gm2a, Aldoa, Flvcr2, Igkj1, Krt19, Smim22, 9530025L08Rik, Gps2, Ranbp3l, Ces2g, Slc51b,
Ifi205, D9Wsu90e, Lsr, Ccnl2, Htatip2, Depp1, Fmo3, Plcl2, Tead1, Gsta4, Serpina6, Sash3, Dusp6, Mt1, Mx2, Samd9l, Celsr1, Lpin1, Retreg1, Dusp1, Hmgcr, Cyp4a10, Fst, Pml, Npas2,
Abcg5, Tent5a, Chka, Kdf1, Gpi1, Notum, Igfbp1, Usp18, Irf2bp2, Cxcl9, Rtkn, Igtp, Cd9, 4833412C15Rik, Ccnd1, Abca8b, Zbtb16, Mindy2, Acss2, Rnf144a, Gm15666, Gimap8, Ifi44, Cd24a, Plxna2,
Cyp2b10, Aprt, AA408213, Cyp1a2, Crym, Ifi27l2a, Ces2a, Btg3, Trim30d, Hsd17b6, Kmt2d, D19Ertd409e, Camk1d, Hexa, Rab5b, 4833411C07Rik, Fam169b, Ifi213, Pla1a, Sik1, Fam177a, Bmal1, Apom, Marco, Slc16a7,
Abcb1a, Naip2, Pdzk1ip1, Ggt6, Irgm2, Steap2, D230040A04Rik, 4930406D14Rik, Oas2, Ndrg1, Ip6k2, Setd4, Ccl9, 5330406M23Rik, 9930031P18Rik, Gstm3, Mocs1, Plac9, Fbxl6, Ifit2, LOC78032, Vldlr, Prss8, Dgkq, Angptl8,
Emp2, Crtap, Il18bp, Phf11a, Lepr, Sh2d4a, Gbp7, Pcp4l1, Ahctf1, AU041474, Rsad2, Cyp2g1, Crip2, Inmt, Etnppl, D4Ertd298e, Cox7a1, BC089597, Frmd4b, Abcg8, Ikbkg, Oasl1, Slc39a4, C1rb, Lilrb4a,
Oasl2, Grem2, Pygm, A730081D07Rik, Slco2a1, Hapln4, Mgst3, Rtp4, Gclc, Irf7, Tuba8, Ppargc1a, Ifit1, C130057M05Rik, Slc22a26, Elovl6, Igfbp2, Itpripl1, Hamp2, Tcf24, Ubtd2, Stat1, Nlrc5, Cyp2c55, Banp,
Slco1a4, Ptgr1, Tubb2a, Abcd2, 1810053B23Rik, Maff, Osgin1, Cyp39a1, Acot3, Scd1, A930004J17Rik, Gsta2, Renbp, Gadd45b, Rab20, Cyp26a1, D130043K22Rik, Prlr, BC029214, Ly6e, Xaf1, Icam1, Gng11, Cmpk2, Sparcl1,
Snora26, Cyp46a1, Rgs16, Akr1b1, Rdh9, Gbp10, Tcp11, Fasn, Bco1, 9630050E16Rik, Jchain, Pnpla3, Fabp5, Por, Apol9a, Vnn3, Ly6a, Shisa5, Cxcl13, Ifit3, Rigi, Dctn1, Sgk1, Ifi27, Cyp2a5,
Prom1, Postn, Ptprc

Gene set: Clpp KO mouse GSE40207 sample 566
Study: GSE40207
